Organism: Homo sapiens
Source: Enrichr library LINCS L1000 Chem Pert
Set type: genes differentially expressed after treatment with a drug or compound
Resource: https://clue.io/

Up-regulated or higher (203):
AASS, ABR, ACTR1A, ADA, ADCY2, ADD3, ADH5, AIRIM, ALDH1L1, ALDH7A1, ANP32A, AP2B1, AP2S1, APOBEC3G, APOC4, APOE, ARF6, ARHGAP28, ARHGEF3, ARMC6, ASGR2, ASRGL1, ATMIN, BAP1, BCL2L13,
BICD2, BRCA2, BSPRY, BTF3P11, C11orf71, C2CD5, C2orf42, C5, CA14, CACNA1D, CAD, CALD1, CARD8, CASP10, CASP6, CAT, CAV2, CBLL1, CCDC90B, CCKAR, CCL25, CCR9, CD84, CDC14A, CDH3,
CDKN2A, CELSR3, CEP76, CFH, CHAT, CHIC2, CLDND1, CLEC10A, CMAS, CNKSR1, CNOT1, CNPPD1, COIL, COLGALT2, CORO2B, CORT, COTL1, CPD, CRADD, CRAT, CRBN, CRCT1, CSF2, CT62, DCAF10,
DDX18, DDX28, DDX31, DICER1, DKFZP434A062, DNAH9, DRD2, DXO, DYNC1LI1, DYNC2LI1, DYRK1A, DYRK2, EDEM1, EDEM2, EIF3B, ENTPD4, ENTREP3, EPRS1, ERG, EVI5, EZH1, FAM120A, FAM168B, FBXL6, FHIP2B,
FOXRED2, GAPDH, GNG13, GPC1, GRIK1, GSTA3, GTF2F1, GUCY1B1, GUCY1B2, GYPA, HDC, HEXB, HFE, HNF4G, HSD17B11, HSP90B1, HSPG2, HSPH1, HUNK, HUS1, IDUA, IGFBP1, IL21R, IL22RA1, IMPDH1,
INHBE, INVS, ITPR1, JMJD7, JPT2, JUN, KAZALD1, KDM4A, KIF5C, KLF9, LILRA2, LIMCH1, LOXL1, MAIP1, MBNL2, MNAT1, MPC2, MPIG6B, MVB12B, NHLRC2, NOL3, NOP14-AS1, NOSIP, NR0B1, NR0B2,
NR3C1, NRL, NT5C, OXSR1, PACSIN3, PARD3, PAX4, PKP3, PLCE1, PLXDC1, PLXNA1, PMM2, POLD4, PPIA, PPP3CB, PRKAG2, PSMD6, PTK2B, PTPRJ, RABL6, REG1CP, RHOV, RNF34, RSU1, RTN3,
SEC23A, SIKE1, SLC22A1, SLC27A3, SLC3A2, SMC1A, SNCA, SND1-IT1, SPACA9, STAC, STX1A, TAF7L, TAX1BP1, TBC1D1, TM4SF1, TNFRSF11B, TOP2A, TP53BP1, TPI1, TRIB1, TRIM13, TWF2, UBE2C, VEGFA, VWA7,
WFDC8, XRCC4, ZNF132

Down-regulated or lower (216):
AAK1, ACKR1, ACOT7, ACVRL1, ADAM3A, ADAM5, ADAM8, ADAMTS2, ADCY2, ADK, ADM, ADRB2, AKR1C1, ALDH4A1, AMH, AMOT, ANK3, APC, APC2, APEH, APOBEC3C, AQP8, ARFIP2, ARHGAP25, ARHGAP35,
ARPP19, ASB1, ATF4, ATP2A3, ATP2C1, ATP5MJ, ATP6V1D, AURKA, AVPI1, B4GALT4, BAD, BAHD1, BBS7, BID, BMP1, CABIN1, CACNB1, CALM3, CALML5, CAPN10, CAPN2, CAPNS1, CAPRIN1, CASP10, CCDC33,
CCDC92, CCNP, CCT5, CD163, CD164, CD1A, CD1B, CD47, CD86, CDC42, CDK5RAP3, CDKL5, CEP97, CES1, CETN3, CGGBP1, CHD3, CHERP, CHL1, CHRNA5, CIAPIN1, CIRSR, CIZ1, CLCNKB, CLDN18,
CLEC5A, CLIC3, CLK2, CLSTN1, CLTA, CLUL1, CNIH1, CNTNAP1, COL1A1, COL5A1, COPB2, CPNE1, CR2, CRB1, CTAG2, CTNNA1, CTTN, CYB5R4, CYP1A1, DAXX, DBI, DEGS1, DGCR5, DGKA, DHRS7B,
DHX29, DICER1, DKC1, DLK1, DNAJB5, DNM1, DNPH1, DOCK9, DRG1, DSP, DTNA, DYRK1A, EFCAB14, EGFR, EGR1, EID1, EIF2B3, ELAVL1, ELF4, ELK4, EML3, ENPP1, EVA1B, EXOSC4, EXTL1,
FAM149B1, FASTKD5, FERMT2, FGF12, FKBP1A, FLJ11292, FN1, FNDC8, FTSJ1, GABPB1, GABRR2, GART, GAS7, GATA2, GATA3, GBP1, GFI1B, GFRA2, GGCX, GMNN, GNAI1, GPATCH3, GPRASP3, GPX1, GRB14,
GRK3, GSTZ1, GTF2A1, GUK1, GZMK, HK2, HMGB3P1, HMGCS1, HROB, HSPA1A, HTRA1, IHH, IKBKB, ITGA2B, ITGB4, ITGB5, KYAT3, LHFPL6, LMAN1, LRRC15, LRRC41, LSR, MAP2K7, MAP3K12, MAPRE2,
MSH6, NPC1, NPRL2, NPY4R, NRAS, NUP133, OR2W1, OXCT1, PAICS, PRKACA, PRKACB, PRKCD, PSMD10, QTMAN, RBM6, RPL39L, RPN1, SEC61A2, SHC1, SMNDC1, SNHG20, SNTB2, SPAG7, SPTAN1, STAT5B,
STX4, SUGCT, SYPL1, TARBP1, TENT4A, TFDP1, TIMM17B, TSLIG2, TXLNA, UBE3C, UFM1, VAT1, WNT6, WSB1, ZC2HC1C, ZMYM2

Gene list: CPC006 HT29 24H-bjm-ctd2-9-10.0
